Perturb_407_OE_DPP4_SRP353826
Homo sapiens, Harmonizome dataset PerturbAtlas Signatures of Differentially Expressed Genes for Gene Perturbations

OE perturbation targeting DPP4 in A549 cell line (Study accession: SRP353826) (PerturbAtlas)

Set type: gene perturbation
Association: gene-gene perturbation associations by differential expression of gene A following perturbation of gene B
Measurement: gene expression by RNA-seq

Increased expression (100):
- GAPDH (glyceraldehyde-3-phosphate dehydrogenase)
- NPM1 (nucleophosmin 1)
- PTMA (prothymosin alpha)
- LDHA (lactate dehydrogenase A)
- NUCLEOLIN (nucleolin multifunctional protein)
- CLTC (clathrin heavy chain)
- EEF2 (eukaryotic translation elongation factor 2)
- RPS11 (ribosomal protein S11)
- RPS16 (ribosomal protein S16)
- RPS14 (ribosomal protein S14)
- RPS19 (ribosomal protein S19)
- ACTG1 (actin gamma 1)
- CLU (clusterin)
- AKR1C3 (aldo-keto reductase family 1 member C3)
- EIF4G2 (eukaryotic translation initiation factor 4 gamma 2)
- YWHAZ (tyrosine 3-monooxygenase/tryptophan 5-monooxygenase activation protein zeta)
- ASPH (aspartate beta-hydroxylase)
- RPL27A (ribosomal protein L27a)
- RPL13A (ribosomal protein L13a)
- RPLP1 (ribosomal protein lateral stalk subunit P1)
- RPLP0 (ribosomal protein lateral stalk subunit P0)
- DDR2 (discoidin domain receptor tyrosine kinase 2)
- SLC25A3 (solute carrier family 25 member 3)
- AKR1C2 (aldo-keto reductase family 1 member C2)
- RPS18 (ribosomal protein S18)
- HSP90AB1 (heat shock protein 90 alpha family class B member 1)
- RPS4X (ribosomal protein S4 X-linked)
- RPS6 (ribosomal protein S6)
- RPS5 (ribosomal protein S5)
- RPS3 (ribosomal protein S3)
- RPS2 (ribosomal protein S2)
- RPS9 (ribosomal protein S9)
- RPS8 (ribosomal protein S8)
- RPSA (ribosomal protein SA)
- RPL28 (ribosomal protein L28)
- TPT1 (tumor protein, translationally-controlled 1)
- HSPA8 (heat shock protein family A (Hsp70) member 8)
- HSPA9 (heat shock protein family A (Hsp70) member 9)
- HSP90AA1 (heat shock protein 90 alpha family class A member 1)
- RPL15 (ribosomal protein L15)
- RPL13 (ribosomal protein L13)
- RPL18 (ribosomal protein L18)
- RPL19 (ribosomal protein L19)
- PGD (phosphogluconate dehydrogenase)
- HNRNPA2B1 (heterogeneous nuclear ribonucleoprotein A2/B1)
- TUBB2A (tubulin beta 2A class IIa)
- PABPC1 (poly(A) binding protein cytoplasmic 1)
- TXNRD1 (thioredoxin reductase 1)
- RPS27A (ribosomal protein S27a)
- EIF4B (eukaryotic translation initiation factor 4B)
- RPL12 (ribosomal protein L12)
- PPIA (peptidylprolyl isomerase A)
- ITGB1 (integrin subunit beta 1)
- RAN (RAN, member RAS oncogene family)
- CYP24A1 (cytochrome P450 family 24 subfamily A member 1)
- RPS24 (ribosomal protein S24)
- PGK1 (phosphoglycerate kinase 1)
- FASN (fatty acid synthase)
- HNRNPC (heterogeneous nuclear ribonucleoprotein C)
- RPL8 (ribosomal protein L8)
- RPL4 (ribosomal protein L4)
- YWHAE (tyrosine 3-monooxygenase/tryptophan 5-monooxygenase activation protein epsilon)
- RPL7A (ribosomal protein L7a)
- TPI1 (triosephosphate isomerase 1)
- ENO1 (enolase 1)
- DKK1 (dickkopf Wnt signaling pathway inhibitor 1)
- NUCKS1 (nuclear casein kinase and cyclin dependent kinase substrate 1)
- FTL (ferritin light chain)
- CPLX2 (complexin 2)
- ACTN4 (actinin alpha 4)
- EEF1A1 (eukaryotic translation elongation factor 1 alpha 1)
- YBX1 (Y-box binding protein 1)
- HNRNPA1 (heterogeneous nuclear ribonucleoprotein A1)
- HSPD1 (heat shock protein family D (Hsp60) member 1)
- RPL5 (ribosomal protein L5)
- RPL3 (ribosomal protein L3)
- CANX (calnexin)
- ACTB (actin beta)
- PKM (pyruvate kinase M1/2)
- NONO (non-POU domain containing octamer binding)
- ANXA1 (annexin A1)
- ANXA2 (annexin A2)
- ALDH1A1 (aldehyde dehydrogenase 1 family member A1)
- TOP2A (DNA topoisomerase II alpha)
- HSP90B1 (heat shock protein 90 beta family member 1)
- G6PD (glucose-6-phosphate dehydrogenase)
- NAP1L1 (nucleosome assembly protein 1 like 1)
- TMSB10 (thymosin beta 10)
- ACLY (ATP citrate lyase)
- SCD (stearoyl-CoA desaturase)
- RPL7 (ribosomal protein L7)
- RACK1 (receptor for activated C kinase 1)
- FLNA (filamin A)
- PSAP (prosaposin)
- IGFBP4 (insulin like growth factor binding protein 4)
- AKR1B10 (aldo-keto reductase family 1 member B10)
- PEG10 (paternally expressed 10)
- ATP5F1B (ATP synthase F1 subunit beta)
- KRT18 (keratin 18)
- NQO1 (NAD(P)H quinone dehydrogenase 1)

Decreased expression (100):
- LGR6 (leucine rich repeat containing G protein-coupled receptor 6)
- MUC6 (mucin 6, oligomeric mucus/gel-forming (gene/pseudogene))
- ASPDH (aspartate dehydrogenase domain containing)
- CHRNG (cholinergic receptor nicotinic gamma subunit)
- SPOCK2 (SPARC (osteonectin), cwcv and kazal like domains proteoglycan 2)
- PLEKHG4B (pleckstrin homology and RhoGEF domain containing G4B)
- CYB5R2 (cytochrome b5 reductase 2)
- SRMS (src-related kinase lacking C-terminal regulatory tyrosine and N-terminal myristylation sites)
- GREP1 (glycine rich extracellular protein 1)
- ECT2L (epithelial cell transforming 2 like)
- PVRIG (PVR related immunoglobulin domain containing)
- PGBDF (plakoglobin binding and degradation factor)
- SGPP2 (sphingosine-1-phosphate phosphatase 2)
- GJB5 (gap junction protein beta 5)
- S100A5 (S100 calcium binding protein A5)
- C8orf74 (chromosome 8 open reading frame 74)
- ZBTB32 (zinc finger and BTB domain containing 32)
- SMIM5 (small integral membrane protein 5)
- RDH12 (retinol dehydrogenase 12)
- TDRD6 (tudor domain containing 6)
- HDHD2 (haloacid dehalogenase like hydrolase domain containing 2)
- SLC16A8 (solute carrier family 16 member 8)
- DET1 (DET1 partner of COP1 E3 ubiquitin ligase)
- FN3K (fructosamine 3 kinase)
- LIPC (lipase C, hepatic type)
- TUBA3D (tubulin alpha 3d)
- DDX3Y (DEAD-box helicase 3 Y-linked)
- GPM6B (glycoprotein M6B)
- TTC23L (tetratricopeptide repeat domain 23 like)
- RGMA (repulsive guidance molecule BMP co-receptor a)
- LDB3 (LIM domain binding 3)
- GPR34 (G protein-coupled receptor 34)
- GRAMD2A (GRAM domain containing 2A)
- YPEL4 (yippee like 4)
- FAM13C (family with sequence similarity 13 member C)
- CES4A (carboxylesterase 4A)
- SYT13 (synaptotagmin 13)
- FBXO24 (F-box protein 24)
- PCDHGC3 (protocadherin gamma subfamily C, 3)
- PGCKA1 (PDCD10 and GCKIII kinases associated 1)
- ACMSD (aminocarboxymuconate semialdehyde decarboxylase)
- OR7C1 (olfactory receptor family 7 subfamily C member 1)
- NPNT (nephronectin)
- CFAP43 (cilia and flagella associated protein 43)
- SPARCL1 (SPARC like 1)
- TACR2 (tachykinin receptor 2)
- LOC100506374
- BLNK (B cell linker)
- TAS1R3 (taste 1 receptor member 3)
- VCAN (versican)
- PHACTR1 (phosphatase and actin regulator 1)
- LRRC19 (leucine rich repeat containing 19)
- PRPH (peripherin)
- SLCO1A2 (solute carrier organic anion transporter family member 1A2)
- CCDC181 (coiled-coil domain containing 181)
- LMOD1 (leiomodin 1)
- ENTPD8 (ectonucleoside triphosphate diphosphohydrolase 8)
- PTRH1 (peptidyl-tRNA hydrolase 1 homolog)
- TBC1D10C (TBC1 domain family member 10C)
- ZNF785 (zinc finger protein 785)
- ARR3 (arrestin 3)
- PEX5L (peroxisomal biogenesis factor 5 like)
- LRRC7 (leucine rich repeat containing 7)
- PLAC9 (placenta associated 9)
- DLGAP1 (DLG associated protein 1)
- HOXA11 (homeobox A11)
- NKAIN4 (sodium/potassium transporting ATPase interacting 4)
- UNC5C (unc-5 netrin receptor C)
- C11orf42 (chromosome 11 open reading frame 42)
- INSL3 (insulin like 3)
- KCTD19 (potassium channel tetramerization domain containing 19)
- CYTH4 (cytohesin 4)
- FAT2 (FAT atypical cadherin 2)
- HOXA7 (homeobox A7)
- RBFOX3 (RNA binding fox-1 homolog 3)
- NPY4R (neuropeptide Y receptor Y4)
- GRIK1 (glutamate ionotropic receptor kainate type subunit 1)
- CD101 (CD101 molecule)
- VIPR2 (vasoactive intestinal peptide receptor 2)
- FILIP1 (filamin A interacting protein 1)
- CYSRT1 (cysteine rich tail 1)
- PLA2G10 (phospholipase A2 group X)
- CFAP57 (cilia and flagella associated protein 57)
- DNAJA4 (DnaJ heat shock protein family (Hsp40) member A4)
- MYO1H (myosin IH)
- ZNF154 (zinc finger protein 154)
- TMEM45B (transmembrane protein 45B)
- CYP2W1 (cytochrome P450 family 2 subfamily W member 1)
- FGF14 (fibroblast growth factor 14)
- ERICH6 (glutamate rich 6)
- LOC100129216
- ZNF57 (zinc finger protein 57)
- TMEM74B (transmembrane protein 74B)
- SARNP (SAP domain containing ribonucleoprotein)
- MUC5AC (mucin 5AC, oligomeric mucus/gel-forming)
- EIF4E3 (eukaryotic translation initiation factor 4E family member 3)
- EPX (eosinophil peroxidase)
- MMP9 (matrix metallopeptidase 9)
- MMP7 (matrix metallopeptidase 7)
- ABI3BP (ABI family member 3 binding protein)
